# Ritonavir_LS 180

Organism: Homo sapiens
Source: Harmonizome dataset Tahoe Therapeutics Tahoe 100M Perturbation Atlas
Set type: drug perturbation
Association: gene-drug perturbation associations by differential expression of gene following drug perturbation
Measurement: gene expression by RNA-seq

Ritonavir perturbation in LS 180 cell line (Tahoe Therapeutics)

Increased expression (100):
- SCD (stearoyl-CoA desaturase)
- MDM2 (MDM2 proto-oncogene)
- LMO7 (LIM domain 7)
- RNF145 (ring finger protein 145)
- RNF43 (ring finger protein 43)
- CENPF (centromere protein F)
- CEMIP (cell migration inducing hyaluronidase 1)
- FAT1 (FAT atypical cadherin 1)
- FTH1 (ferritin heavy chain 1)
- PABPC1 (poly(A) binding protein cytoplasmic 1)
- MED13L (mediator complex subunit 13L)
- UBA6 (ubiquitin like modifier activating enzyme 6)
- TNS4 (tensin 4)
- PTEN (phosphatase and tensin homolog)
- DERA (deoxyribose-phosphate aldolase)
- PCDHB16 (protocadherin beta 16)
- PCBP2 (poly(rC) binding protein 2)
- HSD17B12 (hydroxysteroid 17-beta dehydrogenase 12)
- HSP90AB1 (heat shock protein 90 alpha family class B member 1)
- LUC7L3 (LUC7 like 3 pre-mRNA splicing factor)
- PSME4 (proteasome activator subunit 4)
- MED13 (mediator complex subunit 13)
- ZFC3H1 (zinc finger C3H1-type containing)
- CD46 (CD46 molecule)
- SFPQ (splicing factor proline and glutamine rich)
- GPCPD1 (glycerophosphocholine phosphodiesterase 1)
- NUP58 (nucleoporin 58)
- TNFRSF10B (TNF receptor superfamily member 10b)
- TGFBR2 (transforming growth factor beta receptor 2)
- CYP51A1 (cytochrome P450 family 51 subfamily A member 1)
- PTBP3 (polypyrimidine tract binding protein 3)
- ETNK1 (ethanolamine kinase 1)
- STRN3 (striatin 3)
- EIF4G2 (eukaryotic translation initiation factor 4 gamma 2)
- TXNRD1 (thioredoxin reductase 1)
- WDR43 (WD repeat domain 43)
- NFAT5 (nuclear factor of activated T cells 5)
- TPM3 (tropomyosin 3)
- NPM1 (nucleophosmin 1)
- GSK3B (glycogen synthase kinase 3 beta)
- SPRED2 (sprouty related EVH1 domain containing 2)
- ARHGAP12 (Rho GTPase activating protein 12)
- PAN3 (poly(A) specific ribonuclease subunit PAN3)
- PELI1 (pellino E3 ubiquitin protein ligase 1)
- HNRNPA1 (heterogeneous nuclear ribonucleoprotein A1)
- RELCH (RAB11 binding and LisH domain, coiled-coil and HEAT repeat containing)
- ERBIN (erbb2 interacting protein)
- DHX15 (DEAH-box helicase 15)
- SREK1 (splicing regulatory glutamic acid and lysine rich protein 1)
- BCLAF1 (BCL2 associated transcription factor 1)
- RBM25 (RNA binding motif protein 25)
- SYNGAP1 (synaptic Ras GTPase activating protein 1)
- SLK (STE20 like kinase)
- POTEF (POTE ankyrin domain family member F)
- GDA (guanine deaminase)
- CHD1 (chromodomain helicase DNA binding protein 1)
- POLR2B (RNA polymerase II subunit B)
- HMGA1 (high mobility group AT-hook 1)
- PPFIBP1 (PPFIB scaffold protein 1)
- TAF1D (TATA-box binding protein associated factor, RNA polymerase I subunit D)
- PHLDA1 (pleckstrin homology like domain family A member 1)
- UBE2H (ubiquitin conjugating enzyme E2 H)
- SERINC5 (serine incorporator 5)
- APLP2 (amyloid beta precursor like protein 2)
- PNN (pinin, desmosome associated protein)
- TBL1XR1 (TBL1X/Y related 1)
- GOLGA4 (golgin A4)
- PCM1 (pericentriolar material 1)
- USP6NL (USP6 N-terminal like)
- PRRC2C (proline rich coiled-coil 2C)
- TMBIM6 (transmembrane BAX inhibitor motif containing 6)
- VEGFA (vascular endothelial growth factor A)
- ARB2A (ARB2 cotranscriptional regulator A)
- PLS1 (plastin 1)
- DPY19L1 (dpy-19 like C-mannosyltransferase 1)
- USP3 (ubiquitin specific peptidase 3)
- CDH17 (cadherin 17)
- ARHGAP32 (Rho GTPase activating protein 32)
- PRAG1 (PEAK1 related, kinase-activating pseudokinase 1)
- SPRED1 (sprouty related EVH1 domain containing 1)
- SON (SON DNA and RNA binding protein)
- GPHN (gephyrin)
- RFX7 (regulatory factor X7)
- SREBF2 (sterol regulatory element binding transcription factor 2)
- INSIG1 (insulin induced gene 1)
- YTHDC1 (YTH N6-methyladenosine RNA binding protein C1)
- KMT2E (lysine methyltransferase 2E (inactive))
- TNKS (tankyrase)
- SNX13 (sorting nexin 13)
- CNOT1 (CCR4-NOT transcription complex subunit 1)
- CENPE (centromere protein E)
- ATP11B (ATPase phospholipid transporting 11B (putative))
- LUC7L2 (LUC7 like 2, pre-mRNA splicing factor)
- ZNF148 (zinc finger protein 148)
- YBX1 (Y-box binding protein 1)
- PTPRR (protein tyrosine phosphatase receptor type R)
- YAP1 (Yes1 associated transcriptional regulator)
- AVL9 (AVL9 cell migration associated)
- LGR4 (leucine rich repeat containing G protein-coupled receptor 4)
- CLDN7 (claudin 7)

Decreased expression (100):
ATP1B1, CD55, TPT1, NPSR1, PTMA, MYO1E, VCL, HSP90B1, HSPA5, GAPDH, TMSB10, AHNAK, AGAP1, ONECUT3, TPM4, ALCAM, EXT1, ANTXR2, ACTG1, GMDS, RPS6, NALF1, PIGR, RPL34, GBE1,
CCSER1, SLC35F3, LAMA4, FHIT, GRIN2B, PDE4D, KLF5, RPS8, NDRG1, PARD3, PSD3, ANXA2, MAML3, PALLD, ZC3HAV1, RPL35A, FLNB, LPP, SAMD5, GRB10, DIAPH2, IER3, RPLP1, KLF6, PATJ,
S100A6, NEBL, GREB1L, FHL2, AGR2, RIGI, FBXO11, RPS24, SLC5A3, RPS27A, USP53, ACTN4, TFF1, LOC102724023, PTPRB, RPL26, SPTBN1, SERPINE2, PTPRK, RPS25, BACE2, GNB1, MYH14, SLCO1B3-SLCO1B7, S100A10,
SMYD3, BCAT1, MBNL1, DENND1A, DLGAP1, ZSWIM6, RPLP0, TAS2R14, RPL31, RPL9, PDLIM5, MT2A, RPL37A, PCDH9, EGFR, IMMP2L, B4GALNT3, LGALS3, ERRFI1, CUX1, PRG2, KRT8, ATXN1, HSP90AA1, SLCO3A1
